Silenced gene: BRME1
Species: Homo sapiens
Database: CM4AI KOLF21J CRISPRi Gene Perturbation Atlas, Harmonizome

Up-regulated genes (237):
AARD, ABHD1, ACP7, ACTL8, ADAM12, ADGRD1, AIF1, ALOXE3, ALPK2, ANGPTL8, ANXA9, AQP3, AQP6, ARGFX, ARHGAP25, ARIH1, ARSH, ART4, ASCL3, ASDURF, ATG4A, ATOH1, ATP6V0D2, AZIN2, BBS5,
BHMT, BTLA, C10orf90, C13orf46, C17orf100, C1orf162, C22orf42, CA9, CABCOCO1, CABIN1, CALR3, CARD11, CCDC13, CCDC27, CCL5, CCN3, CD22, CD300LF, CD33, CDX4, CEACAM16, CEL, CELA2A, CELF5, CEP164,
CFAP141, CFAP276, CFDP1, CHL1, CHUK, CNN1, COG3, CPA4, CPLANE2, CSRP3, CXCR6, DHRS2, DMRTC1B, DRD2, ECE2, ECM1, EHD3, ELOA2, EPHB3, EPOR, ERFL, ERMN, EXOSC1, FAM167B, FAM177B,
FCER1G, FGF23, FGF9, FIMP1, FITM1, FOXA2, FOXS1, FZD3, GAD1, GATA3, GBX1, GFAP, GLP2R, GNRH1, GOLM1, GPR12, GUCY2D, H3C14, HCN2, HES2, HHATL, HTRA4, IGSF23, IL18R1, IL1R1,
INHBB, IRX1, IRX4, ITIH4, KCNJ14, KDELR3, KIF19, KIF5B, LCT, LGALS7B, LHX6, LIF, LIN37, LIPI, LMOD2, LORICRIN, LRCH3, LRFN4, LRRC37A3, LRRC55, LRRN4CL, LYG1, MAP4K2, MB21D2, MC5R,
MCPH1, MIP, MOV10L1, MPPED1, MST1R, MYBPC1, MYPN, NDP, NFE2, NLRP14, NOTUM, NOX3, NPBWR1, NPPC, NTRK1, NUSAP1, OGDH, OLIG1, OR2J2, OR52N2, OR56A3, OR7C1, ORM1, OTX1, PANO1,
PCDHA3, PCDHB12, PCDHGC4, PDE6C, PDK4, PGD, PGLYRP1, PHOSPHO1, PHTF1, PITX2, PIWIL3, PLPP4, PNLIPRP1, PNMA6F, PPEF1, PTGDR, PTP4A2, PTPRR, RAB8B, RBMS3, RBP4, RHEX, RPL10L, RPS6KB1, RRAD,
S100P, SAT1, SAV1, SBSN, SERPINI1, SGCG, SHISA9, SLC15A5, SLC25A2, SLC28A2, SLC45A4, SLC50A1, SLC51B, SLC6A12, SLC7A9, SLC9A5, SMIM22, SNAI2, SNX17, SPACDR, SPAST, SPATA9, SPDYE10, SPHK1, SPINK9,
SPMIP11, SSH1, SULT2A1, SVEP1, TAMALIN, TAOK1, TAT, TBPL2, TEKT5, TEX35, TFAP2C, THOC5, THTPA, TIGD3, TIGIT, TMEM132C, TMEM255A, TMPRSS7, TNFSF4, TRIM24, TTC16, TTC9B, TTLL8, UGT1A8, USP24,
VAV1, VPS33A, VSIG2, VWA3A, WNT3A, XAF1, YIPF7, ZBED6, ZFP37, ZNF48, ZNF71, ZNF843
